# BRD-A25170757_1-(4,5-bis(benzyloxy)-2-fluorophenyl)-2-(methylamino)ethanol KLK-33_MCF7_24.0_h_10.0_um

Organism: Homo sapiens
Source: Harmonizome dataset LINCS L1000 CMAP Signatures of Differentially Expressed Genes for Small Molecules
Set type: small molecule perturbation
Association: gene-small molecule associations by differential expression of gene following small molecule perturbation
Measurement: gene expression by L1000 assay

Increased expression (45):
- ACAT2 (acetyl-CoA acetyltransferase 2)
- ACP5 (acid phosphatase 5, tartrate resistant)
- AKAP12 (A-kinase anchoring protein 12)
- ALDOC (aldolase, fructose-bisphosphate C)
- AQP3 (aquaporin 3 (Gill blood group))
- CLGN (calmegin)
- COTL1 (coactosin like F-actin binding protein 1)
- CYP51A1 (cytochrome P450 family 51 subfamily A member 1)
- DDIT4 (DNA damage inducible transcript 4)
- DNAJC12 (DnaJ heat shock protein family (Hsp40) member C12)
- DPYSL3 (dihydropyrimidinase like 3)
- DUSP4 (dual specificity phosphatase 4)
- EDNRA (endothelin receptor type A)
- ENPP1 (ectonucleotide pyrophosphatase/phosphodiesterase 1)
- FADS1 (fatty acid desaturase 1)
- FCGBP (Fc gamma binding protein)
- FOLR1 (folate receptor alpha)
- GAA (alpha glucosidase)
- GSTM3 (glutathione S-transferase mu 3)
- HMGCS1 (3-hydroxy-3-methylglutaryl-CoA synthase 1)
- HMOX1 (heme oxygenase 1)
- IFITM1 (interferon induced transmembrane protein 1)
- IGF2BP3 (insulin like growth factor 2 mRNA binding protein 3)
- IL7R (interleukin 7 receptor)
- IRS2 (insulin receptor substrate 2)
- LDLR (low density lipoprotein receptor)
- LY96 (lymphocyte antigen 96)
- MSMO1 (methylsterol monooxygenase 1)
- MVP (major vault protein)
- NEFH (neurofilament heavy chain)
- NLGN4X (neuroligin 4 X-linked)
- PIP (prolactin induced protein)
- PLAT (plasminogen activator, tissue type)
- QPRT (quinolinate phosphoribosyltransferase)
- RABAC1 (Rab acceptor 1)
- RPL37A (ribosomal protein L37a)
- S100A6 (S100 calcium binding protein A6)
- S100P (S100 calcium binding protein P)
- SFN (stratifin)
- SPTBN1 (spectrin beta, non-erythrocytic 1)
- ST6GALNAC2 (ST6 N-acetylgalactosaminide alpha-2,6-sialyltransferase 2)
- SYT1 (synaptotagmin 1)
- TM4SF1 (transmembrane 4 L six family member 1)
- TSPAN31 (tetraspanin 31)
- TSPAN8 (tetraspanin 8)

Decreased expression (21):
EIF5, SRSF6, S100A8, POSTN, MELK, LOC100505650, TCF4, GZMB, ENPP2, 1060P11.3, TOP2A, PTGER3, RRM2, CCND2, EIF5B, SH3YL1, MYBL1, IGFBP5, MAPKAPK2, ISOC1, IL13RA1
